Organism: Homo sapiens
Source: Enrichr library LINCS L1000 Chem Pert Consensus Sigs
Set type: genes differentially expressed after treatment with a drug or compound
Resource: https://maayanlab.cloud/sigcom-lincs/#/Download

Up-regulated or higher (247):
SLC27A2, COCH, CLEC7A, DCXR, CALML3, COX7A1, NRN1, PPARG, ECM2, PTGES3, CCNA1, TMPO, MLC1, TCEAL1, AQP3, TAGLN, ALDH1A1, PPP3CA, CHN2, C1QA, BANK1, NLRP2, IFI27, GALNT3, ANPEP,
FCGRT, HSD11B1, SERPINF1, AQP4, SDC2, EGR1, ATF3, SLC15A2, FADS2, IMPA1, TMT1A, IRF6, NPL, CLEC4A, NCF4, MAP7, RRS1, DCN, DRC9, ADGRE2, CAPRIN1, HMGCS2, C1QB, NR1H2, MNDA,
POSTN, LY6D, ID3, ABHD6, NFATC3, CLDN1, ACSS3, CYCS, MMP12, CPVL, SERPINI1, CD36, FKBP5, CKB, CPA3, KLHL21, HIGD1A, HSPB8, CEACAM6, HBD, CA2, MICAL2, CA4, S100P, CCNB1,
CCK, COXFA4L2, CXCL2, SELENOP, EAPP, DMTN, FAR2, ADCY2, SLC38A2, KLF13, KRT5, SOSTDC1, PSMD10, CXCL13, ESRP1, TSPAN8, PIP5K1B, SLC37A4, CES1, PLA2G2A, NPTN, MRPL42, CHRDL1, ACOX1, FRZB,
BGN, GSAP, FAM107A, TOB1, RAPGEF2, TUBB2A, BPGM, PPID, PDCD10, DCP2, UQCRFS1, CLU, UBE2N, HLA-DQA1, MNAT1, ZBTB18, PLBD1, S100A2, HSPA8, PLA2G5, LAMP3, TJP2, ANKMY2, ID1, ID4,
SPINT2, TLR1, ALDH5A1, SH3BGR, EFEMP2, RAB40B, FABP7, ADGRG2, TFRC, CYB5A, AGT, EGLN3, SELL, LTF, ZSCAN18, AIF1, ATP5F1B, HOPX, EFNB2, SLC16A1, SCRG1, IFNGR1, CTSZ, RCAN1, STK26,
GGH, IFRD2, HMGB2, ITM2A, CFH, MYBPC1, TSPYL5, PLS3, NCK1, TBX2, PGC, MPP1, HBB, SLC14A1, MAP1A, BNIP3, ID2, ADD3, KRT19, WASHC4, ADIRF, KLF5, LCP1, BTG2, VCAM1,
CD69, ENPP4, SELENOT, FYB1, F13A1, PKP1, EIF5A, STAB1, ZBED5, CXCL14, ENPP2, ALDH2, CD52, TNS1, IARS2, RCN2, LYPLA1, MSMB, SIRT3, TSPAN7, ODC1, SV2B, GJA1, ASPN, ALOX5,
KIF5C, AKR7A2, RCHY1, ITM2C, RNASE6, LPAR6, IRS2, NAE1, TRA2A, CCN2, JAG1, KCNE4, TARP, SERPING1, NGRN, RCBTB2, PUF60, CD99, COL3A1, WSB2, P2RY14, CCL13, RNASET2, PTPRC, ACOT7,
GIMAP6, CSTA, BCL11B, SPARCL1, LYZ, FGFR3, CHPT1, PRF1, JCHAIN, CD177, HPGD, DNM1L, RARRES2, SLC2A1, MTCL1, RFC4, CYBB, ITGA6, CCL18, ACTR6, CYTL1, CYP26B1

Down-regulated or lower (246):
ADAMTS3, ADCY1, ADCY9, AHNAK, AIM2, ALB, ALDH1A3, AMIGO2, APOD, AREG, ARMC9, ASAP2, ATOX1, ATP5MC2, ATP6V0E1, BACH2, BASP1, BCAR3, BET1, BST2, C3, C4BPA, CACNG4, CCDC47, CD55,
CDC25B, CDC42EP3, CDH2, CELSR2, CHD9, CHST15, CITED1, CLSTN2, CLTA, COL15A1, CPS1, CRABP2, CRYBG1, CSNK1E, CUX1, CXCL8, CYP51A1, DBN1, DCAF10, DEFA5, DEFA6, DEPTOR, DHRS3, DHRS7, DNAJC12,
DPYD, DUSP4, DUSP6, ECM1, EEF1A2, EEF1D, EEIG1, EFEMP1, EFNB3, EIF5B, ELK3, ERBB4, ESR1, ETFB, EXT1, F12, F5, FAM120A, FBP1, FGG, FHL2, FXYD5, G3BP1, GALNT6, GDF15,
GEM, GFRA1, GNAS, GOLM1, GPC4, GPRC5A, GREB1, GRHPR, HEG1, HIGD2A, HIP1R, HIRA, HMG20B, HOXA5, HOXD1, HTRA1, IFI16, IFI44, IFI44L, IFIT1, IGF1R, IGF2BP2, IGFBP5, IGSF3, IMPDH1,
IRS1, ITGA3, KCNN4, KIF14, KLK11, KRT81, L1CAM, LAMA4, LAMA5, LAMB1, LCN2, LDOC1, LGALS1, LIF, LPCAT1, LPP, LRRFIP1, MAMLD1, MAP4K4, MED13, MEIS2, MFSD12, MGLL, MLPH, MPDZ,
MPPED2, MPZL1, MRPS16, MRPS2, MT1H, MT1HL1, MUC16, MYBL1, MYDGF, MYOF, NAV2, NBPF10, NCOA3, NECTIN3, NETO2, NOTCH2, NOTCH2NLA, NQO1, NRIP1, NRP1, NT5E, NUP210, NXN, OXTR, PAEP,
PBX1, PDLIM1, PEG10, PHLDA2, PITPNC1, PLAT, PLIN3, PLPP2, PLPPR1, PMEPA1, PODXL, PPDPF, PPP1R13B, PRAME, PRELID3B, PRKAR2B, PROM1, PRSS23, PRSS8, PTGS2, RAD23B, RALGDS, RASGRP1, RBPMS, REG1B,
RGS10, RNF167, RPL10, RPL36, RPS17, RRBP1, RUFY2, SALL1, SCD, SCG5, SCGB1D2, SCGB2A1, SCGB2A2, SDF2L1, SEC24C, SEC24D, SEC61B, SEMA3C, SEMA4C, SERPINA3, SERPINA5, SERPINB2, SERPINB6, SETBP1, SFRP1,
SGCE, SHB, SLC19A2, SLC25A6, SLC39A6, SLC6A14, SOX10, SOX11, SRPX, SRRM2, SSR4, STC1, SUSD4, SYT17, TBC1D9, TBL1X, TBL2, TCF25, TFAP2C, TFF1, TFF3, TFPI, TFPI2, TGFBI, TIMM9,
TIMP1, TMCC1, TMED9, TMEFF1, TMEM255A, TMEM97, TNC, TNFRSF10B, TNFRSF11B, TRAF4, UCP2, UGCG, UGT2B15, UQCRH, VCAN, VKORC1, WWTR1, XBP1, ZCCHC24, ZHX2, ZNHIT1

Set: S-26948
